# PRKCH knockdown 96h MCF7

Organism: Homo sapiens
Source: Enrichr library L1000 Kinase and GPCR Perturbations
Set type: genes differentially expressed after knockdown, knockout, mutation or overexpression of the named gene
Resource: https://clue.io/

Up-regulated or higher (300):
LYPLA2 TRAV8-3 DNAH2 SPR SRC C22orf31 PIK3R4 H2AC15 PDGFB CNKSR2 RPL13A UBE3A BTN1A1 GPR85 MOGAT2 GAGE1 PAK4 CARD10 MED4 ADAM3A MMP19 BNC1 KIR3DL3 MUSK MYO15A
PTPN21 NDEL1 SOX30 GABRQ SEC22A PPM1B KCNV1 SLC4A5 IL19 ENTREP2 RARS2 NIPA2 SLC39A8 SLC25A21 CYLC1 HTR7 MTNR1B LOC100130354 ITSN2 RXFP3 KIR2DS3 AMMECR1 MIP FNDC11 DKKL1
RNF126P1 NDUFAF5 GOLGA6A PRAMEF10 SRGAP3 ADRA1A CHRND COL13A1 MECOM ANKRD7 VENTXP1 CHRNB4 TUBA1C LINC00474 PCDH11X C1orf159 LRRC37BP1 PLA2R1 TBKBP1 ACO2 IGHV5-78 CT62 TDG PSG2 TNNI3K
CST8 NFE2L2 HTR7P1 MLLT10 RRH SCAP OSBPL10 ADAM30 PRPF18 PPP1R37 FRMD8 FGF18 C14ORF56 OR3A1 ADAMTS8 RBMXL2 GSG1 OVGP1 BAGE TEX28 SCUBE3 KRT37 FLJ13224 CATSPERZ MINK1
ADAM20 TAF1B PLXNA2 FETUB ATP4A LRRN2 HOXA4 COL14A1 ATPAF2 ACTG1 SLC66A3 PRDM4 OPRM1 ASIC2 SLC6A2 COX16 MIER2 IL33R CRYBG2 KRT9 RNF14 LCOR PGK2 OPRD1 GH2
ZNF355P FOXC2 CDH9 MEAK7 SLC13A2 TAT SPIN2A MC2R KIR3DX1 P2RX2 ADCYAP1R1 MTMR8 PIGA GSK3A SPATA6L PAX8 CLDN17 PPP4R4 FOXB1 PEX16 JPH2 ATG10 FAM20B UNC5C QPCTL
HSD3B1 CCT8L2 LINC00837 PKNOX1 POLG VDAC1 IQSEC3 NFS1 MAS1 TNFSF11 OR2B2 ACTL7A PAPPA2 GNRHR MINDY3 TUBA1B CTAGE1 BAG5 ARL4D RIMS2 PARD6B MAGEL2 SSTR3 GDNF LRFN3
GK2 SERPINB13 BPNT1 NABP1 RP2 CALM2 SLC25A17 PRPS1L1 TEX12 AVPR1B CCR4 ARHGAP24 EPOR PRPH2 SSX5 BTG4 SNTB2 PPFIA2 FUT1 GRTP1 MFAP1 MMP16 AGFG2 ULBP1 MYO15B
MCFD2 WASF3 ABHD17B PSORS1C1 SMG7-AS1 NPY4R PHLPP2 EEF1B2 ACKR5 OR3A2 LPAL2 MAGOH2P CUL3 EFNA5 PRO2012 INSL6 LDHAL6B MED25 LOC57399 PRAMEF12 CASR NXF2 AOC4P H2BC3 DNAJC28
CHAT KIR2DS4 TRGV5 INSL5 CYP19A1 GTPBP1 FASTK ZNF614 NOS1 C5AR2 USP53 NDUFAF7 DLGAP2 SSX7 CMKLR2 IRAK4 TRIM10 GABRR1 GGTLC2 KIR2DL1 INE1 PRKACG XCL1 OGFOD2 MAGEC2
SIGLEC6 TAS2R16 HRH4 LGALS13 ZNF814 TBC1D29P RALGPS2 BRINP2 PRX TAC3 BMP3 TSKS GLRA1 LOC646934 ALLC GTF2F1 ADAM18 TEX13A ROR1 KIF26B PPARA VRK3 GPR63 CYP2R1 RAPGEF3
PSG11 COLEC10 KCNE2 ADCY9 LY6G6E OR2F1 HOXB8 ZNF362 FRK RHD GTPBP10 ZNF460 PLA2G6 AQR EFCC1 SMPDL3B IL10 YTHDF2 KLF15 FGF23 DNAAF8 SPTLC3 PSG1 DOCK9 GH1

Down-regulated or lower (300):
ACOT11, ACSBG1, ADAMTSL2, ADARB1, AFDN, AFF2, AGO1, AKIRIN2-AS1, APC2, APOL5, ASIP, ATAD5, ATXN8OS, BAIAP2L2, BMS1, BNIP3, BPY2, BRD7P3, BRF1, BRME1, BRSK2, BTC, BTN2A3P, C13ORF41, C1QL1,
C2orf72, C3orf36, CABP5, CACNA1C, CACNA1S, CACNB1, CACNG5, CADM4, CALU, CASP5, CASS4, CCDC144A, CCDC40, CCDC57, CCDC93, CCKAR, CCL27, CCZ1, CD209, CD248, CD5, CEBPE, CENPO, CEP97, CHTOP,
CIB2, CLASP2, CMKLR1, COL4A3, COLQ, COQ7, CPLANE1, CRHR1, CRHR2, CROCCP3, CXCL5, CYP2U1, CYSLTR1, DCLK2, DEDD, DGCR5, DHRS7B, DIAPH3, DNAJB12, DNPH1, DTX2, DUS4L, DUX4L8, EEF1D, EFHC2,
EIF3A, EIF3H, ELAC1, ENTPD2, EPM2A, ESR2, EWSR1, FAM13C, FAM182B, FAM204A, FCGR1A, FERRY3, FGF22, FGF6, FIS1, FLRT1, FRS3, FTL, GABRR2, GBX2, GCC1, GCGR, GLI2, GNAT3, GP5,
GPATCH2L, GPATCH4, GPD1, GPR107, GPR75, GPX5, GRIP2, H2BC13, HABP4, HAPLN2, HCG9, HFE, HLA-DRB4, HLCS, HMGB1, HNRNPA3P1, HNRNPUL2, HOXD12, HR, HTR1D, HTR6, IBTK, IFNA2, IFNA5, IL11,
ILRUN, INSRR, INVS, IRF4, ITFG2, KANSL3, KCND1, KCNIP2, KCNJ5, KCNK13, KCNK7, KCNQ2, KIAA0509, KLHL22, KLHL35, KMT2A, KMT2D, KRT35, KRT83, KRT85, KRTAP1-3, KRTAP2-4, KRTAP5-8, KRTAP5-9, KRTAP9-9,
LAMB4, LDB3, LILRB1, LINC01963, LMAN1L, LOC100287483, LOC157627, LOC51145, LOC729799, LPAR4, MAGEB3, MAGEB4, MAP2K6, MARK2, MEST, MIR9-1HG, MOG, MTOR, MUC3A, MYH7, MYL3, MYOZ3, NAA80, NAALADL1, NAGLU,
NECTIN1, NF1, NOP14-AS1, NRIP2, NYX, OMG, OPRK1, OR10H2, OR7A10, OR7E19P, P2RX7, PAQR4, PARL, PARP11, PAX4, PBOV1, PCDH11Y, PCDHB17P, PCDHGA1, PCDHGA3, PCDHGC3, PDAP1, PDE4A, PDZD7, PEX5,
PILRA, PKD1L1-AS1, PLAAT2, POU3F1, POU6F1, POU6F2, PPBPP2, PPIA, PPP1R3A, PPP2R2D, PRKCG, PRY, PSMB1, PSORS1C2, PTMA, PTPRJ, RAB40AL, RARB, RASGRF1, RAVER2, RBMY2FP, RBP3, RFX3, RND2, RNF186,
RPAP2, RPL11, RPL24, RPL34, RPL35, RPL5, RPL7, RPN1, RPS3A, RPS9, RTEL1, RXYLT1, SETDB1, SGCA, SIGLEC5, SIGLEC8, SLC12A3, SLC19A4P, SLC1A6, SLC2A4, SLC8A1, SLC9A7, SLCO1A2, SLF2, SMAD5-AS1,
SNTG2, SOCS6, SOS2, SOX14, SPATA31F2P, SSTR1, SYDE1, TAOK3, TAS2R4, TBP, TCP10L, TDRKH, TEAD3, THAP3, THAP9, TLL2, TLR8, TMED1, TMEM11, TMEM144, TMEM209, TMEM242, TRIO, TRMO, TRPV6,
TSR2, TTC21B, TUBB7P, TUT1, UCN, UCP3, USP22, USP49, UTF1, VCPIP1, VENTX, VN1R1, WFDC8, XIST, ZBED1, ZIC4, ZNF197, ZNF235, ZNF3, ZNF41, ZNF484, ZNF500, ZNF536, ZNF688, ZSCAN12
